Organism: Homo sapiens
Source: Enrichr library LINCS L1000 Chem Pert
Set type: genes differentially expressed after treatment with a drug or compound
Resource: https://clue.io/

Up-regulated or higher (28):
COPS8 MRPS16 PIN1 ANK2 PPFIBP2 NUP214 ABR GP6 BZW1 USP15 PRPF4 COPS7B REEP5 MTMR7 PHKA1 COG7 LDAH TBC1D1 FASTKD5 ATP2B2 HEMK1 EDEM1 IQGAP1 ADAM17 ASRGL1
IGFALS GULP1 PPIA

Down-regulated or lower (25):
- AAGAB (alpha and gamma adaptin binding protein)
- ABHD5 (abhydrolase domain containing 5, lysophosphatidic acid acyltransferase)
- ACKR4 (atypical chemokine receptor 4)
- ADCK2 (aarF domain containing kinase 2)
- ADCY2 (adenylate cyclase 2)
- ALG8 (ALG8 alpha-1,3-glucosyltransferase)
- APBB2 (amyloid beta precursor protein binding family B member 2)
- ASAP3 (ArfGAP with SH3 domain, ankyrin repeat and PH domain 3)
- ASGR2 (asialoglycoprotein receptor 2)
- ATP2A3 (ATPase sarcoplasmic/endoplasmic reticulum Ca2+ transporting 3)
- BABAM2 (BRISC and BRCA1 A complex member 2)
- BCR (BCR activator of RhoGEF and GTPase)
- BRCA2 (BRCA2 DNA repair associated)
- CAPN10 (calpain 10)
- CASKIN2 (CASK interacting protein 2)
- FGA (fibrinogen alpha chain)
- GM2A (ganglioside GM2 activator)
- HROB (homologous recombination factor with OB-fold)
- ITIH3 (inter-alpha-trypsin inhibitor heavy chain 3)
- KLK13 (kallikrein related peptidase 13)
- NALF2 (NALCN channel auxiliary factor 2)
- NCOA3 (nuclear receptor coactivator 3)
- PVR (PVR cell adhesion molecule)
- RITA1 (RBPJ interacting and tubulin associated 1)
- TP53BP2 (tumor protein p53 binding protein 2)

Set: CPC006 SW620 6H-akt inhibitor x-24.0
